Organism: Homo sapiens
Source: Enrichr library LINCS L1000 Chem Pert
Set type: genes differentially expressed after treatment with a drug or compound
Resource: https://clue.io/

Up-regulated or higher (59):
YRDC, APMAP, NHLRC2, CENPS, ENPP1, COPS7B, DRD1, ATXN10, ADH5, BTBD2, CPNE6, TRIM13, DDB2, ITGB4, FAM13B, ACAA2, HLA-DRA, FN1, CHD8, NPAT, TMEM161A, NR3C1, ADA, ALDH3A2, ITGA4,
CLCNKB, ABHD4, C2orf72, RAB11FIP2, KCNK15, PIGF, CMAS, C6orf62, EIF4EBP1, COPS8, DCT, CARMIL1, TMEM230, NPAS2, CPOX, ATP2B1, KIR3DL1, MPP3, KDM4C, CCND3, ZNF821, HUNK, DKK3, PREPL, KAZALD1,
CACTIN, GNG5, ARL4C, ZNF862, UBQLN2, GJB3, CDC14B, RPAIN, ALDH7A1

Down-regulated or lower (80):
ACAA1, ACOX1, ANGEL2, ANO2, APOC4, APPBP2, ATP8B4, BRCA2, CD84, CDC42, CENPC, CHIC2, CLEC16A, COPB2, CORO1A, CRYZ, CTSD, CYP3A43, CYP4A11, DHRS2, DNMT1, DPF2, DSCR4, DYNLT3, EGFR,
ELK4, EML3, ENTREP3, FBXO9, GNAS, GPR31, GRIK1, HFE, ICAM3, IGFBP1, IGHM, KLHL21, LOC644450, NPEPL1, OR2W1, OXA1L, PIN1, PKLR, PLS3, PLSCR1, PLSCR2, PLXNA1, PPP1R14B, PRR5, PTK2B,
RAB3GAP1, REEP4, RERGL, RETREG1, RFX5, RGS5, RNASEH2A, RPA1, RPL39L, RPS6KA1, RREB1, SCP2, SFRP1, SIKE1, SLC29A1, SLC38A6, SMYD3, SNHG20, SOD2, SOX11, SPAG7, SPINK2, SRC, SRPK3, ST7,
STAT5B, TWF2, WNT7A, WSB2, ZNF586

Gene set: CPC006 SNUC4 6H-dorsomorphin dihydrochloride-10.0
